CPC006 VCAP 6H-bms-536924-11.1
Homo sapiens, Enrichr library LINCS L1000 Chem Pert

Set type: genes differentially expressed after treatment with a drug or compound
Resource: https://clue.io/

Up-regulated or higher (28):
IFNA2, SOX4, HOMER2, AGO2, XBP1, GLUL, ALDH1A2, GTF2H2B, OR2W1, PRKCI, ELAVL4, KIF25, ARHGEF17, ECPAS, ATAD2, KIF15, AMPD2, BTBD3, AASS, CCKBR, ERAP1, CRBN, CREB1, ABI2, XK,
KIAA0319L, SYK, DCUN1D4

Down-regulated or lower (57):
- UBR7 (ubiquitin protein ligase E3 component n-recognin 7)
- APOE (apolipoprotein E)
- USP22 (ubiquitin specific peptidase 22)
- AOX1 (aldehyde oxidase 1)
- CACYBP (calcyclin binding protein)
- REEP4 (receptor accessory protein 4)
- P4HA2 (prolyl 4-hydroxylase subunit alpha 2)
- ARHGEF2 (Rho/Rac guanine nucleotide exchange factor 2)
- PRX (periaxin)
- AJAP1 (adherens junctions associated protein 1)
- SPINK2 (serine peptidase inhibitor Kazal type 2)
- AOAH (acyloxyacyl hydrolase)
- ATXN1 (ataxin 1)
- AARS1 (alanyl-tRNA synthetase 1)
- BGN (biglycan)
- ATXN2L (ataxin 2 like)
- DSG2 (desmoglein 2)
- H4C4 (H4 clustered histone 4)
- GYS1 (glycogen synthase 1)
- SERPINB13 (serpin family B member 13)
- DTX2 (deltex E3 ubiquitin ligase 2)
- NOTCH1 (notch receptor 1)
- RREB1 (ras responsive element binding protein 1)
- NUS1P3 (NUS1 pseudogene 3)
- NAXD (NAD(P)HX dehydratase)
- HEMK1 (HemK methyltransferase 1, mitochondrial release factors N(5)-glutamine)
- ODR4 (odr-4 GPCR localization factor homolog)
- PLXNA1 (plexin A1)
- NPEPL1 (aminopeptidase like 1)
- GM2A (ganglioside GM2 activator)
- BATF (basic leucine zipper ATF-like transcription factor)
- HERC2P3 (HERC2 pseudogene 3)
- GFPT1 (glutamine--fructose-6-phosphate transaminase 1)
- APOC1 (apolipoprotein C1)
- GABBR1 (gamma-aminobutyric acid type B receptor subunit 1)
- PPP1R14B (protein phosphatase 1 regulatory inhibitor subunit 14B)
- FGFR2 (fibroblast growth factor receptor 2)
- PKLR (pyruvate kinase L/R)
- VAT1 (vesicle amine transport 1)
- RECK (reversion inducing cysteine rich protein with kazal motifs)
- CHST3 (carbohydrate sulfotransferase 3)
- RPA1 (replication protein A1)
- PAX8 (paired box 8)
- EIF3H (eukaryotic translation initiation factor 3 subunit H)
- HPS4 (HPS4 biogenesis of lysosomal organelles complex 3 subunit 2)
- ANKEF1 (ankyrin repeat and EF-hand domain containing 1)
- ALOX5 (arachidonate 5-lipoxygenase)
- RELB (RELB proto-oncogene, NF-kB subunit)
- FNDC3A (fibronectin type III domain containing 3A)
- HNRNPH2 (heterogeneous nuclear ribonucleoprotein H2)
- APOOL (apolipoprotein O like)
- GATA3 (GATA binding protein 3)
- BLMH (bleomycin hydrolase)
- TAFAZZIN (tafazzin, phospholipid-lysophospholipid transacylase)
- RPL18 (ribosomal protein L18)
- GRIA4 (glutamate ionotropic receptor AMPA type subunit 4)
- LRP10 (LDL receptor related protein 10)
